Gene set: CPC005 A375 24H-reserpine-10.0
Species: Homo sapiens
Database: Enrichr library LINCS L1000 Chem Pert
Set type: genes differentially expressed after treatment with a drug or compound
Resource: https://clue.io/

Up-regulated or higher (43):
- DYNLT3 (dynein light chain Tctex-type 3)
- ATN1 (atrophin 1)
- INF2 (inverted formin 2)
- C2CD2L (C2CD2 like)
- DST (dystonin)
- FGF8 (fibroblast growth factor 8)
- IGHM (immunoglobulin heavy constant mu)
- KNG1 (kininogen 1)
- CYP2E1 (cytochrome P450 family 2 subfamily E member 1)
- PLCE1 (phospholipase C epsilon 1)
- CLU (clusterin)
- FBXO9 (F-box protein 9)
- FOXM1 (forkhead box M1)
- PLA2G2E (phospholipase A2 group IIE)
- NRTN (neurturin)
- KLHL27 (kelch like family member 27)
- LMO4 (LIM domain only 4)
- APOE (apolipoprotein E)
- AP1S1 (adaptor related protein complex 1 subunit sigma 1)
- ASPH (aspartate beta-hydroxylase)
- STK10 (serine/threonine kinase 10)
- HUS1 (HUS1 checkpoint clamp component)
- DR1 (down-regulator of transcription 1)
- BPIFA1 (BPI fold containing family A member 1)
- P2RY2 (purinergic receptor P2Y2)
- EXOSC4 (exosome component 4)
- RPAIN (RPA interacting protein)
- CCL17 (C-C motif chemokine ligand 17)
- SMYD3 (SET and MYND domain containing 3)
- IPPK (inositol-pentakisphosphate 2-kinase)
- FLJ42627 (uncharacterized LOC645644)
- IFT122 (intraflagellar transport 122)
- CRB1 (crumbs cell polarity complex component 1)
- ANK1 (ankyrin 1)
- NALF1 (NALCN channel auxiliary factor 1)
- NOTCH2 (notch receptor 2)
- NOX4 (NADPH oxidase 4)
- LMF2 (lipase maturation factor 2)
- APOL3 (apolipoprotein L3)
- FKBP1A (FKBP prolyl isomerase 1A)
- APMAP (adipocyte plasma membrane associated protein)
- NRXN2 (neurexin 2)
- MIA2 (MIA SH3 domain ER export factor 2)

Down-regulated or lower (45):
AKR1C1, CAV1, ASMT, CMPK1, BMAL1, ITGA2B, LYRM1, LAMA2, DLEC1, ARHGAP35, IGFBP2, ZNF83, ACOX1, TERF2IP, PGRMC1, UTP25, GAP43, PNLIPRP2, CPNE3, PLXND1, GATA3, RARB, ANO10, ATP6V0C, MAPKBP1,
DYRK2, NPBWR2, OPLAH, CCDC33, ITGB3, KCNK10, BTN2A2, CCNH, RECK, DHRS12, SLC35A1, ZNF821, CDK5RAP3, CYP2A7, CNOT3, NR2F6, BABAM2, TNFRSF25, ST3GAL6, DCP1A
